# LJP005 MCF7 3H-XMD16-144-3.33

Organism: Homo sapiens
Source: Enrichr library LINCS L1000 Chem Pert
Set type: genes differentially expressed after treatment with a drug or compound
Resource: https://clue.io/

Up-regulated or higher (76):
- ABHD3 (abhydrolase domain containing 3, phospholipase)
- ACTA2 (actin alpha 2, smooth muscle)
- AGT (angiotensinogen)
- AIF1 (allograft inflammatory factor 1)
- APOE (apolipoprotein E)
- ARHGAP29 (Rho GTPase activating protein 29)
- BST2 (bone marrow stromal cell antigen 2)
- CAV1 (caveolin 1)
- CCNE2 (cyclin E2)
- CCT2 (chaperonin containing TCP1 subunit 2)
- CD302 (CD302 molecule)
- CEBPA (CCAAT enhancer binding protein alpha)
- CFD (complement factor D)
- CHI3L2 (chitinase 3 like 2)
- COL15A1 (collagen type XV alpha 1 chain)
- CSRP2 (cysteine and glycine rich protein 2)
- CTH (cystathionine gamma-lyase)
- CXCL13 (C-X-C motif chemokine ligand 13)
- CYB5A (cytochrome b5 type A)
- DEPP1 (DEPP autophagy regulator 1)
- DEPTOR (DEP domain containing MTOR interacting protein)
- EFEMP1 (EGF-like fibulin extracellular matrix protein 1)
- ENC1 (ectodermal-neural cortex 1)
- FABP7 (fatty acid binding protein 7)
- FEZ2 (fasciculation and elongation protein zeta 2)
- FOXC1 (forkhead box C1)
- FUCA1 (alpha-L-fucosidase 1)
- G0S2 (G0/G1 switch 2)
- GAS1 (growth arrest specific 1)
- GPM6B (glycoprotein M6B)
- GSTM3 (glutathione S-transferase mu 3)
- H1-2 (H1.2 linker histone, cluster member)
- H2AC6 (H2A clustered histone 6)
- H2BC12 (H2B clustered histone 12)
- H2BC4 (H2B clustered histone 4)
- IFI44L (interferon induced protein 44 like)
- IFI6 (interferon alpha inducible protein 6)
- IFIT1 (interferon induced protein with tetratricopeptide repeats 1)
- IGFBP5 (insulin like growth factor binding protein 5)
- ISG15 (ISG15 ubiquitin like modifier)
- KDM3A (lysine demethylase 3A)
- LAMP2 (lysosome associated membrane protein 2)
- LGALS1 (galectin 1)
- LY96 (lymphocyte antigen 96)
- ME2 (malic enzyme 2)
- MEF2C (myocyte enhancer factor 2C)
- MPC1 (mitochondrial pyruvate carrier 1)
- MXI1 (MAX interactor 1, dimerization protein)
- MYBPC1 (myosin binding protein C1)
- MYLK (myosin light chain kinase)
- NPRL2 (NPR2 like, GATOR1 complex subunit)
- NQO1 (NAD(P)H quinone dehydrogenase 1)
- PBX3 (PBX homeobox 3)
- PDLIM3 (PDZ and LIM domain 3)
- PECR (peroxisomal trans-2-enoyl-CoA reductase)
- PGK1 (phosphoglycerate kinase 1)
- PLP1 (proteolipid protein 1)
- PLS3 (plastin 3)
- PRDX4 (peroxiredoxin 4)
- PSAT1 (phosphoserine aminotransferase 1)
- S100A7 (S100 calcium binding protein A7)
- S100B (S100 calcium binding protein B)
- SCD (stearoyl-CoA desaturase)
- SELL (selectin L)
- SH3BGR (SH3 domain binding glutamate rich protein)
- SKAP2 (src kinase associated phosphoprotein 2)
- SNAP25 (synaptosome associated protein 25)
- SORBS1 (sorbin and SH3 domain containing 1)
- SRPX (sushi repeat containing protein X-linked)
- SSPN (sarcospan)
- STEAP1 (STEAP family member 1)
- SUB1 (SUB1 regulator of transcription)
- TCFL5 (transcription factor like 5)
- TIPARP (TCDD inducible poly(ADP-ribose) polymerase)
- VCAM1 (vascular cell adhesion molecule 1)
- VIM (vimentin)

Down-regulated or lower (42):
ARID5B LCN2 ADRB2 BMP7 KMT2A BASP1 WT1 LOC100505650 SUV39H1 DACH1 ANK3 CEACAM5 EPHB2 IGFBP7 ALCAM ESR1 GNAI1 PNN EGR1 SFTPB CEACAM6 JADE2 SNX11 WEE1 REC8
MBNL2 MDK H1-0 TMEM123 NAV2 DUSP4 ERG TACSTD2 SFRP4 SPP1 ZHX2 KEAP1 OSBPL10 ISOC1 EMX2 TFF3 SMAD3
